# NEUROD1 DEFICIENCY MOUSE GSE6030 CREEDSID GENE 639 UP

Organism: Mus musculus (genes given as human orthologs)
Source: ChEA3 benchmark signatures
Content: genes that go up after a single transcription factor is knocked out, knocked down or overexpressed (GEO study)

Genes (144):
ABCA1 ACOT2 ADAMTS9 ADGRG6 ADGRL2 AHNAK AKAP12 ALKBH5 ANK2 APLNR APOLD1 ARRDC4 B4GALT1 BASP1 CCN3 COL1A1 COL1A2 COL3A1 COL4A1 COL6A3 CPA3 CRISP2 DAPK1 DCAF6 DDX3Y
DENND2B DNM3OS DPYSL2 EEF1A1 EEF1B2 ELOVL5 FABP9 FAM229B FAT1 FBN2 FHL1 FHL5 FLI1 FOXP1 FSTL1 GAS1 GLUL GRB10 GSR GTSF1 H1-2 H19 H2BC13 HK2 IGF2
ITGA6 ITPRIPL2 JAG1 JDP2 KDELR2 KLF10 KLF9 KMT2D LGALS1 LGR4 LHFPL6 LPP LRRC8A LSM14B MAEL MAF MECOM MED13L MED18 MGP MITF MKNK2 MRTFB MYADM MYH9
NEK7 NFKBIA NOTCH2 PAN3 PARP12 PDCD4 PDCD5 PDK4 PF4 PIWIL4 PMP22 PRM1 PROS1 PRR13 PRSS35 RBM45 RNF38 RPL10 RPL21 RPL22L1 RPL23 RPL27A RPL28 RPL35A RPL36A
RPL37A RPL38 RPL9 RPLP1 RPLP2 RPS11 RPS14 RPS23 RPS24 RPS26 RPS27A RPS28 RPS29 RPS7 SELENOP SESN1 SFRP2 SLC38A1 SLC38A2 SLC39A1 SMAD1 SPA17 SYCP3 SYT4 TACC1
TCF20 TGFBR3 THBS1 TMSB4X TOMM34 TPT1 TSC22D2 TXNIP UBALD2 UBTF UTRN VCL VIM VWF WTAP YTHDC1 YWHAE ZCCHC24 ZSCAN26
